Organism: Homo sapiens
Source: Harmonizome dataset NIBR DRUG-seq U2OS MoA Box Gene Expression Profiles
Set type: drug perturbation
Association: gene-drug perturbation associations by differential expression of gene following drug perturbation
Measurement: gene expression by RNA-seq

Increased expression (20):
PMEPA1 RPLP1 BLVRB KRT17 MRC2 COX7C CXCL14 MXD4 PRAF2 CCND2 P3H1 MBOAT7 SRMS MT1E IER3 CCND1 SDC3 TIMP1 RABAC1 IL18

Decreased expression (19):
CENPM, BIRC5, STMN1, TK1, RRM2, TUBA1B, SIVA1, ENO1, CDCA3, CENPX, TUBB4B, FOXP1, PSMD8, UQCC2, TACC3, TFDP1, CDCA8, TUBA3C, POP7

Set: CA-90-RU33_1uM
Dose=1uM, 7-Cyclopentyl-2-((5-(4-(dimethylamino)piperidin-1-yl)pyridin-2-yl)amino)-7H-pyrrolo[2,3-d]pyrimidine-6-carbonitrile, CDK4 Inhibitors targeting CDK4 (Novartis, 44819306)
Link: https://pubchem.ncbi.nlm.nih.gov/compound/44819306
